Set: TR-14035
Species: Homo sapiens
Database: Harmonizome dataset DeepCoverMOA Drug Mechanisms of Action
Link: https://pubchem.ncbi.nlm.nih.gov/compound/9912743
Set type: drug perturbation
Association: gene-small molecule associations by differential expression of gene following small molecule perturbation
Measurement: protein expression by mass spectrometry

High expression (100):
SBSN, MTSS1, ASTE1, ANKRD2, FNIP1, ZNF142, ZNF286B, AUNIP, AKAP6, MICA, TIPE1, CORO2B, FBRSL1, ZDHHC3, RHBDF1, ADM, PLD6, ZGRF1, ATG4D, TSC22D2, ZBTB14, MFSD6, MYH16, MLF1, MSX1,
PABPC1, SPIN4, RAPGEF5, ARMC7, TAB3, PLCL2, CLASP2, CASKIN1, VCF1, ZNF721, SUMO3, DEPDC1, ZRANB1, KCTD17, FAM171A1, ZNF114, HERC3, ODC1, B3GALNT1, CRIM1, CDIN1, SEC14L1, UBE3D, TMEM39A, ZNF557,
MTFR1, USP37, KCTD15, BMP1, FAT4, ERVMER34-1, LRFN1, SCARA3, BAHD1, GSE1, KRT222, CMC1, DES, SKP2, HIVEP1, FAM117B, HSD11B2, CEP72, NMU, MTF1, JRK, SLC7A11, SLC25A17, ZIC5, CRPPA,
NFIL3, KAZN, CCDC138, CDKN3, ATPSCKMT, HIPK1, CHST3, MITD1, PLEKHB2, KLHL18, MOCS2, ELF2, ZNF410, ATM, HYLS1, FANCM, HM13, MSH5, ITPRIPL2, RNF8, LATS1, MID2, PITX1, MYBL2, CDC7

Low expression (99):
ZBED6, F10, TP53, RMDN2, NR4A2, SARAF, PIK3CD, BTBD3, HSPG2, SAXO6, CTHRC1, UBE2L6, FN1, TRAF3IP2, SGSH, SS18, IRF9, TACSTD2, ABCC5, H2AC18, GATA2, SEMA6B, VGF, PLEKHA3, HECA,
RWDD3, NDRG1, SEMA3C, LPIN1, CEMIP, AP1S2, GNPTAB, MT1X, FAM219A, MEX3C, WASH2P, INHBA, MAP2, NLGN2, PCSK9, PTPRD, SMIM12, TTC17, RASSF8, DHRS11, IKBKG, PLEKHN1, LRP10, IFITM3, ALDH1A1,
MT2A, TLR9, NCOA1, NDFIP1, FGFBP1, RNASET2, FTH1, MEGF8, RCAN3, LTAP1, CD58, PPP1R2B, CEP68, PPIE, MORC4, FGB, MAN2A2, PDE8A, TBC1D32, SLC9A7, SYTL1, SF3B4, BLOC1S3, FAM133B, RUBCN,
TYMP, PFKFB1, TMC4, GLRX, SMC1B, ZNF320, SLFN5, FBXL8, PROS1, SYPL1, CALB2, RIN3, TMEM64, ZNF92, CDKN1B, HIPK3, TPM1, RASSF2, KIF21B, SERINC1, ABLIM2, FSIP2, SOD1, MTSS2
